# LAMP1

Organism: Homo sapiens
Source: CM4AI KOLF21J CRISPRi Gene Perturbation Atlas, Harmonizome

Up-regulated genes (250):
AANAT, ABCA4, ACKR2, ADCYAP1R1, ADGRE5, AICDA, AKIP1, AKTIP, AMBN, ANGPTL6, ARID4B, ARMC6, ATP5MJ, ATP6V1C2, ATP7A, ATRAID, BDKRB1, C1orf198, C22orf42, C2orf92, C3orf22, C6orf47, C7orf57, C8orf48, CABP7,
CACNG1, CAPN9, CCDC191, CCDC195, CCL25, CD28, CD79A, CDX1, CFAP119, CFHR3, CHL1, CHRDL2, CIMIP2B, CLEC4G, CLIP3, CNR2, CNTN6, CSTL1, CTXND1, CXCR5, CXCR6, CYFIP1, CYP1B1, DDN, DDTL,
DDX53, DEAF1, DEFB135, DMAC2L, DMP1, EDA, ELOVL3, ELP4, EMX2, EPCIP, EREG, ERICH3, ETV3L, EVI2A, EXPH5, F7, FABP12, FAM174B, FAM81B, FBXO47, FEM1C, FGF16, FNDC3B, FNDC9, FPR1,
FPR2, FUT6, GANAB, GARIN1A, GC, GGN, GIMAP4, GOLGA6C, GPR137C, GPR75, GPX6, GRAPL, GREP1, GRM2, GSTA1, GUCY2F, GYPB, H3C13, H6PD, HAP1, HBZ, HNF1B, HRG, ICAM4, IFITM5,
IL10RA, IL17REL, IL1RAPL1, IL37, IRX5, ISLR2, KASH5, KCND3, KCNIP2, KCNJ15, KCNJ4, KDM1B, KIF2B, KISS1, KRT222, KRT80, KRTAP2-2, LCP1, LGR6, LIPH, LITAFD, LIX1, LMBR1, LMX1B, LOC124903372,
LPXN, LRRC40, LRRC4C, LRRC73, LRTM3, LSMEM1, LTF, MAEA, MAGEB17, MAGED4, MC5R, MED4, MEIOSIN, MELTF, MINDY4B, MISP, MLN, MMP13, MS4A13, MYL7, NEK7, NKX2-6, NOTUM, NOX3, NWD1,
ONECUT3, OR2A1, OVOL3, PASD1, PCDHA13, PCDHGA12, PCDHGA9, PCDHGB3, PDCD1, PDE6A, PDE8A, PGAM4, PGC, PHF3, PHF8, PLA2G4D, PMP2, PPP1R14C, PPP4R4, PRB1, PROKR1, PSD3, PSORS1C1, PTH1R, REELD1,
RHOXF1, ROPN1, RSAD2, RSPO2, SCNN1D, SCNN1G, SEMA6B, SEMA6D, SERF1B, SERPINA10, SH2D1A, SIX3, SIX6, SLC22A24, SLC22A9, SLC26A1, SLC38A3, SLC7A13, SLC9C2, SLCO1C1, SLFN11, SLTM, SOX18, SPATA17, SPDYE11,
SPDYE2B, SPINK6, SPRR2F, SRD5A2, ST6GALNAC2, STRIT1, STYK1, SYTL5, TAL2, TAS1R1, TBC1D21, TCAP, TCEA3, TCEAL1, TDRD9, TERB1, TEX13C, TG, THEMIS, THUMPD2, TM4SF20, TMEM121, TMEM132B, TMEM161B, TMEM176A,
TMEM82, TMIGD2, TNFRSF14, TPST1, TSSK1B, TSSK6, TTC36, TTLL8, TYROBP, UGT1A1, UNC93A, UPK3B, USP48, VPS4A, WARS2, XRN2, XTBD1, ZC3H7A, ZFAND5, ZFP36L2, ZNF365, ZNF503, ZNF566, ZNF648, ZNF98
